Set: 4-Octylphenol-50 mg/kg in Corn Oil-Rat-Liver-0.25d
Species: Rattus norvegicus
Database: Enrichr library DrugMatrix
Set type: genes differentially expressed in rat or human cells and tissues after a compound
Resource: https://ntp.niehs.nih.gov/drugmatrix/

Up-regulated or higher (361):
Rab5if Psma4 Rpl23 Mtss1 Mgat3 Rpl32 Psmb3 Perp Txndc15 Gnpnat1 Tpsb2 Rps20 Lactb2 Sars1 Sar1b Rpl12 Cmpk1 Pgam1 Gldc Mrpl9 Apoa1 Arhgap21 Eci3 Ybx1 Etfb
Cyp1a2 Fads2 Atp5f1d Dgat2 Pxmp2 Rad23b Smpdl3a Psmd4 Eef1b2 Aadat Pgap6 Ephx1 Tmem205 Ppif Sdhb C1s Mrps5 Use1 Ehhadh Emc3 Iah1 Ca3 Ang Tmem97 Tmed9
Sccpdh Ndufs6 Gls2 Grhpr Mrps23 Cdo1 Aspg Aldh6a1 Tmed7 RGD1561181 Pfdn1 Eif3g Hspb8 Dph3 Kat2b Prdx2 Tgoln2 Mdh2 Mpc1 Rps11 Agt Pfkfb1 Rnase4 Kdelr1 Cmc1
Cyp2j3 Plaat3 Kcna2 Mrpl32 Aldh3a2 Dnajc3 Smim14 Otc Nop10 Rps5 Tnf Pcbp1 RGD1565157 Atp5f1a Pts Abcb11 Nptxr C5h1orf210 Slc37a4 Hsd17b10 Ndfip1 Cyp2e1 Cyp3a18 Psmd12 Hspa8
Tmcc2 Nme2 Mst1 Folr1 Sdhd Rbm8a Tmem150a Prodh1 Cycs Popdc2 Rpl35a Apcs Ndufb8 Hmgb1 Rida Fmo5 Uqcrc2 Rpl10 Sephs2 Ndufa3 Cyp51 Tns1 Vps29 Fabp1 Mrpl53
Srd5a1 Degs1 Mbl1 Ndufb5 Rrp7a Tmed2 Srm LOC685548 Apoa5 Alb Rbp1 Kmt2b Pdcd6ip Rtl8a Gsta3 Atp5po Rtcb Mrpl41 Ipo7 Ostf1 Scoc Grpel1 Cox7a2l Ets2 Tmem248
Azgp1 Itih3 Tmem256 Avpr1a Mtarc1 Esd Cd302 Dstn Lrp1 Psmb4 Eif2s2 F5 Mrpl16 Acta2 Khk Hspa5 Dohh Serpina3m Snrpel1 Luc7l2 Glrx3 Eef1g Mrps28 Txndc12 Rps19
Hibadh Btf3l4 Lipc Psmb7 Ugt2b15 Psmb2 Psmb10 Gk Baat Ran Fah Rpl39 Uqcrh Tm9sf2 Hoga1 Clta Tpt1 Tnfrsf9 Rnf130 Tm4sf4 Gdf15 Nubp1 Ppp4r3a Hp Son
Zfand6 Hpn Isca1 Tardbp Fetub Icam1 Faap24 Hnrnpm Fbp1 Kdelr2 Sult1e1 Mrpl18 Crem Rpl6 Dpyd Fkbp11 Mgmt Gch1 Fth1 Tram1 Eif2s1 Tmem14c Rps17 Fgb Selenow
Nupr1 Hspe1 Psme4 Mgst1 Os9 Rps7-ps20 Mat1a Phlda3 Pfdn5 Lypla1 Ddx27 Ciao2a Sub1 C3 Cmbl Rbis Cdc50a Rps3a Naxd Ghdc Mrpl27 Ndufv2 Glul Vps51 Ppa1
Eif3h Cox5a Akr1d1 Ndufb7 Ltap1 Katnbl1 Akr1c14 Pcmtd2 Pabir1 Rdh7 Klkb1 Fbl Araf Mrps14 Sult2a1 Tsku Rps6 Gc Ibsp Copb2 Rpl10a C9 Trir Arf5 Col18a1
Mal2 Cd63 Pklr Ak2 Smim26 Psma6 A2m Cct2 Nit2 Nr1i2 Lage3 Abca8a Nudt4 As3mt Pdk1 Hsbp1 Cyp2c22 Gclm Cyp4f6 Amacr SULT1C1 Sds Osgin1 Trap1 Ubxn6
Gdf11 Babam2 Ssb Dnaja2 Ugp2 Tmem208 Sdf2l1 Sult1b1 Ilk Msrb1 Ctsl Tbca Unc5a Rps10 Adra1b Stmp1 Manf Wdr36 Suclg1 Asic3 Btf3 Arl6 Selenof Aif1 Serpina10
Atp5pb Isoc2b Cfi Atp5mf Dapk1 Sec23b Gcgr Myh9 Selenop Bola3 Pdia4 Ctbs Prdx4 Serpina3c Micos10 Cyp3a23-3a1 Tars1 Ppdpf Snrnp25 Eif4a1 Pbld1 Smad5 Cnppd1 Fbxw5 Atp5mc1
Chpt1 Rack1 Lamtor2 Cox7b Rpl29 Psma2 Pdcd6 Rpsa Irak1 Pop5 Rps8

Down-regulated or lower (239):
Abcc6, Abhd14b, Acaa1b, Acaa2, Acads, Acadvl, Acly, Acox2, Acp2, Acsl1, Acsl4, Adh1c, Adi1, Adipor2, Adora3, Adss2, Agxt2, Ahcy, Akr1a1, Anapc5, Ap2m1, Apoa2, Apoc1, Apoe, Arg1,
Arhgef19, Tat, Atp5mc3, Atp6ap2, Atrn, C13h1orf115, C1qc, Calm3, Cavin3, Ccdc47, Ccl6, Cd14, Cd74, Cdc42, Cdh1, Cdipt, Cdk11bl1, Cela1, Cib1, Cib2, Cideb, Cisd1, Cisd3, Clec4f, Clpx,
Clu, Comt, Cops9, Copz1, Cp, Cpb2, Cpn1, Cpt1a, Csad, Ctsf, Ctsh, Cxcl12, Cyb5a, Cyp2c11, Cyp7a1, Cyp8b1, Dab2ip, Ddc, Ddx6, Decr1, Depp1, Dlc1, Dnase1l3, Dpys, Dsp,
Dusp7, Ece1, Echs1, Eif5, Emc10, Etf1, Fabp7, Fam3a, Fbxo9, Fcgrt, Fdft1, Ftcd, Furin, G0s2, G6pc1, Gadd45a, Gbe1, Glod5, Gnb1, Gnmt, Gpr21, Gsap, Gspt1, Gsta2, Gucy1b2,
Guk1, Gusb, Haao, Hadh, Hao2, Havcr1, Herpud1, Hmga2, Hmgcs1, Hrg, Hsd17b2, HSD3B, Immt, Inhbe, Inmt, Insig2, Pnp, Kynu, Lamp1, Lamp2, Lcat, Ldha, Ldhal1, Lhpp, Lman1,
LOC120101643, LOC120102456, Lrpap1, Lsm5, Lypla2, Macrod1, Manbal, Maob, Map2k5, Mfn2, Mpnd, Mrfap1, Mrpl42, Mrps16, Mrps7, Msmo1, Mtarc2, Ndufa10l1, Ndufa5, Ndufaf8, Ndufb11, Nedd4, Nfe2l2, Nipsnap1, Nlgn2,
Nr1h4, Nr3c1, Nrep, Nt5e, Nudt7, P4hb, Pck1, Pdia3, Pecr, Pemt, Phb2, Pigr, Plpp3, Pmvk, Pole4, Pon1, Pon2, Ppp1r3c, Prdx1, Prelid1, Psmc1, Psmd11, Ptpa, Pttg1ip, Puf60,
Pxmp4, Pyroxd2, Rab29, Rab6a, Rbbp7, Rcbtb2, Rdh16, Retsat, Rmnd5a, Rnf10, Rpl18, RT1-Da, Sc5d, Sdf4, Sec11a, Serpina3n, Serpind1, Sert1, Shfl, Slc16a1, Slc22a1, Slc25a25, Slc25a30, Slc27a2, Slc38a2,
Slc7a9, Slco2b1, Smco4, Smpd1, Snw1, Snx3, Sod1, Sod2, Sparc, Spp2, Stac3, Stard10, Stradb, Sumo3, Tacr1, Tcp1, Thada, Tle5, Tm9sf1, Tmem176a, Tmem50a, Tmpo, Tmub1, Tob2, Tprg1l,
Tst, Txnip, Ubl4a, Ubqln1, Ugdh, UGT1A6, Upb1, Vdac2, Vdac3, Vtn, Wbp1l, Wbp2, Wdr83os, Zfp410
